Striatum Protein Module pM24 (Darkgrey) PMID26900923
Homo sapiens, Enrichr library HDSigDB Human 2021

Study: PMID:26900923
Set type: gene signatures collected for Huntington's disease research
Resource: https://www.hdinhd.org/

Genes (53):
- ADAR (adenosine deaminase RNA specific)
- ADH1A (alcohol dehydrogenase 1A (class I), alpha polypeptide)
- ADH1B (alcohol dehydrogenase 1B (class I), beta polypeptide)
- ADH1C (alcohol dehydrogenase 1C (class I), gamma polypeptide)
- AHI1 (Abelson helper integration site 1)
- AIMP1 (aminoacyl tRNA synthetase complex interacting multifunctional protein 1)
- ATP2C1 (ATPase secretory pathway Ca2+ transporting 1)
- B3GAT3 (beta-1,3-glucuronyltransferase 3)
- BAIAP3 (BAI1 associated protein 3)
- BCAP31 (B cell receptor associated protein 31)
- CACHD1 (cache domain containing 1)
- CHN2 (chimerin 2)
- COG5 (component of oligomeric golgi complex 5)
- COMMD9 (COMM domain containing 9)
- EML2 (EMAP like 2)
- FADS2 (fatty acid desaturase 2)
- FBXO10 (F-box protein 10)
- GSTM4 (glutathione S-transferase mu 4)
- HAP1 (huntingtin associated protein 1)
- HEATR1 (HEAT repeat containing 1)
- IQSEC3 (IQ motif and Sec7 domain ArfGEF 3)
- ISOC1 (isochorismatase domain containing 1)
- L2HGDH (L-2-hydroxyglutarate dehydrogenase)
- MTM1 (myotubularin 1)
- PAM (peptidylglycine alpha-amidating monooxygenase)
- PCSK1 (proprotein convertase subtilisin/kexin type 1)
- PCSK1N (proprotein convertase subtilisin/kexin type 1 inhibitor)
- PNCK (pregnancy up-regulated nonubiquitous CaM kinase)
- PODXL2 (podocalyxin like 2)
- PRPSAP1 (phosphoribosyl pyrophosphate synthetase associated protein 1)
- PTPRN (protein tyrosine phosphatase receptor type N)
- PTPRN2 (protein tyrosine phosphatase receptor type N2)
- RASGRF1 (Ras protein specific guanine nucleotide releasing factor 1)
- RPL12 (ribosomal protein L12)
- SCG2 (secretogranin II)
- SCG5 (secretogranin V)
- SH3BGRL (SH3 domain binding glutamate rich protein like)
- SLC6A4 (solute carrier family 6 member 4)
- SLIT1 (slit guidance ligand 1)
- SLIT2 (slit guidance ligand 2)
- SNTB1 (syntrophin beta 1)
- SNX4 (sorting nexin 4)
- STON2 (stonin 2)
- STX5 (syntaxin 5)
- SUCLG2 (succinate-CoA ligase GDP-forming subunit beta)
- SYT5 (synaptotagmin 5)
- TMEM9B (TMEM9 domain family member B)
- TMF1 (TATA element modulatory factor 1)
- TNR (tenascin R)
- USP11 (ubiquitin specific peptidase 11)
- UTP3 (UTP3 small subunit processome component)
- VWA5A (von Willebrand factor A domain containing 5A)
- WDR75 (WD repeat domain 75)
